CRCGN010_HEPG2_24H:N22
Homo sapiens, Harmonizome dataset Carcinogenome Chemical Perturbation Carcinogenicity Signatures

5,7-dichloro-4-(4-fluorophenoxy)quinoline 2.68 um perturbation at 24 h in HEPG2 (Carcinogenome)

Set type: small molecule perturbation
Association: gene-small molecule perturbation associations by differential expression of gene following small molecule perturbation
Measurement: gene expression by L1000 assay

Increased expression (26):
PNKP, CIAO3, CHN1, IKBKE, STK10, ADRB2, TREM1, LCN2, TXNL4B, LPAR2, SSBP2, CARMIL1, POLG2, DFFB, TBXA2R, CSK, ADA, BIRC2, TRIM13, HERC6, MAP7, SRC, TCIRG1, AP1B1, CNN3,
NUDT9

Decreased expression (29):
- PLEKHJ1 (pleckstrin homology domain containing J1)
- OXA1L (OXA1L mitochondrial inner membrane insertase)
- TRIB3 (tribbles pseudokinase 3)
- UBE3C (ubiquitin protein ligase E3C)
- HSD17B11 (hydroxysteroid 17-beta dehydrogenase 11)
- HERPUD1 (homocysteine inducible ER protein with ubiquitin like domain 1)
- NGRN (neugrin, neurite outgrowth associated)
- ZMIZ1 (zinc finger MIZ-type containing 1)
- RPS4Y1 (ribosomal protein S4 Y-linked 1)
- TCTN1 (tectonic family member 1)
- TLE1 (TLE family member 1, transcriptional corepressor)
- ST6GALNAC2 (ST6 N-acetylgalactosaminide alpha-2,6-sialyltransferase 2)
- CDC25B (cell division cycle 25B)
- PTPRK (protein tyrosine phosphatase receptor type K)
- USP6NL (USP6 N-terminal like)
- CNDP2 (carnosine dipeptidase 2)
- GNA11 (G protein subunit alpha 11)
- ZNF586 (zinc finger protein 586)
- SPAG7 (sperm associated antigen 7)
- GNAS (GNAS complex locus)
- HMG20B (high mobility group 20B)
- TLR4 (toll like receptor 4)
- ID2 (inhibitor of DNA binding 2)
- HIGD1A (HIG1 hypoxia inducible domain family member 1A)
- PCNA (proliferating cell nuclear antigen)
- NRIP1 (nuclear receptor interacting protein 1)
- WASHC4 (WASH complex subunit 4)
- TM9SF2 (transmembrane 9 superfamily member 2)
- PEBP1 (phosphatidylethanolamine binding protein 1)
